Gene set: CPC006 H1299 6H-su11652-10.0
Species: Homo sapiens
Database: Enrichr library LINCS L1000 Chem Pert
Set type: genes differentially expressed after treatment with a drug or compound
Resource: https://clue.io/

Up-regulated or higher (84):
BLTP2 PLPBP LAP3 ZWILCH CYP51A1 OGFRL1 HOMER2 COPS7B HSPG2 ARHGAP28 DPYSL4 EI24 CAPRIN1 DNAI2 MARS1 PLCE1 FBXO21 AMDHD2 CCND2 MAPRE3 IRS4 CD44 COPZ1 AP1S1 ADAMTS8
KCNQ2 ZWINT HUNK KCNS3 AKR1C3 ATXN10 ZXDC XPNPEP1 NTRK2 EDA ARL6IP4 SERPINA6 ZXDB BATF PPP2R5C TM4SF1 CERS4 MIS18A CBFA2T2 TBC1D1 CEP76 TLL2 NUDT21 SFN AARS1
BNC2 CYP3A43 ACAA2 DDX31 AGO2 PIGF ADCYAP1 IFNAR1 SLC30A3 PPP2R5B QKI EYA2 TAF4 ZSWIM1 NOTCH1 IFNGR1 LIN7A NRG1 COPS8 CFH EPS15 ARID5B HUS1 SYNRG SFI1
HMOX1 DCAF11 DKK3 SYTL2 NRXN2 DSG2 CCHCR1 HAVCR1 DTNA

Down-regulated or lower (60):
- GNG11 (G protein subunit gamma 11)
- BBIP1 (BBSome interacting protein 1)
- FEV (FEV transcription factor, ETS family member)
- ATF7IP (activating transcription factor 7 interacting protein)
- SNHG20 (small nucleolar RNA host gene 20)
- HESX1 (HESX homeobox 1)
- PGRMC1 (progesterone receptor membrane component 1)
- EIF5A (eukaryotic translation initiation factor 5A)
- EGR1 (early growth response 1)
- GAB2 (GRB2 associated binding protein 2)
- ELF4 (E74 like ETS transcription factor 4)
- IFRD2 (interferon related developmental regulator 2)
- ABCC8 (ATP binding cassette subfamily C member 8)
- SHB (SH2 domain containing adaptor protein B)
- DHRS9 (dehydrogenase/reductase 9)
- TLE1 (TLE family member 1, transcriptional corepressor)
- CDC42 (cell division cycle 42)
- CIB2 (calcium and integrin binding family member 2)
- RPL39L (ribosomal protein L39 like)
- ASGR2 (asialoglycoprotein receptor 2)
- ATRAID (all-trans retinoic acid induced differentiation factor)
- SNTB2 (syntrophin beta 2)
- SOCS2 (suppressor of cytokine signaling 2)
- ARHGAP33 (Rho GTPase activating protein 33)
- DAXX (death domain associated protein)
- CHN2 (chimerin 2)
- RPP38 (ribonuclease P/MRP subunit p38)
- DHRS2 (dehydrogenase/reductase 2)
- CRK (CRK proto-oncogene, adaptor protein)
- ARHGAP25 (Rho GTPase activating protein 25)
- ABCA2 (ATP binding cassette subfamily A member 2)
- CYP1A1 (cytochrome P450 family 1 subfamily A member 1)
- BLOC1S1 (biogenesis of lysosomal organelles complex 1 subunit 1)
- FERMT1 (FERM domain containing kindlin 1)
- CSH1 (chorionic somatomammotropin hormone 1)
- DCTN3 (dynactin subunit 3)
- CRISP3 (cysteine rich secretory protein 3)
- SEC61A2 (SEC61 translocon subunit alpha 2)
- ALDH6A1 (aldehyde dehydrogenase 6 family member A1)
- EVX1 (even-skipped homeobox 1)
- PTPRF (protein tyrosine phosphatase receptor type F)
- EFNA4 (ephrin A4)
- ZNF862 (zinc finger protein 862)
- ABCC6 (ATP binding cassette subfamily C member 6)
- DLGAP1 (DLG associated protein 1)
- ATP5MG (ATP synthase membrane subunit g)
- EML3 (EMAP like 3)
- AKR7A3 (aldo-keto reductase family 7 member A3)
- FAM53B (family with sequence similarity 53 member B)
- HNRNPH2 (heterogeneous nuclear ribonucleoprotein H2)
- CAB39 (calcium binding protein 39)
- CACNB1 (calcium voltage-gated channel auxiliary subunit beta 1)
- CTAG2 (cancer/testis antigen 2)
- MELK (maternal embryonic leucine zipper kinase)
- CEACAM5 (CEA cell adhesion molecule 5)
- B4GALT1 (beta-1,4-galactosyltransferase 1)
- BABAM2 (BRISC and BRCA1 A complex member 2)
- DYNC2LI1 (dynein cytoplasmic 2 light intermediate chain 1)
- CEBPE (CCAAT enhancer binding protein epsilon)
- YJU2 (YJU2 splicing factor homolog)
